Organism: Homo sapiens
Source: Harmonizome dataset Carcinogenome Chemical Perturbation Carcinogenicity Signatures
Set type: small molecule perturbation
Association: gene-small molecule perturbation associations by differential expression of gene following small molecule perturbation
Measurement: gene expression by L1000 assay

Increased expression (25):
C2CD2 CCL2 SATB1 CARMIL1 CBR3 HLA-DRA CXCL2 BZW2 HERC6 ADRB2 XPNPEP1 KCNK1 CIAO3 ABHD6 IKZF1 INPP4B DYNLT3 EPHB2 LYN TRAM2 RPP38 PEX11A SNAP25 DDX42 ATP11B

Decreased expression (17):
- MAPK13 (mitogen-activated protein kinase 13)
- KDM3A (lysine demethylase 3A)
- DNAJA3 (DnaJ heat shock protein family (Hsp40) member A3)
- HSD17B11 (hydroxysteroid 17-beta dehydrogenase 11)
- SNX11 (sorting nexin 11)
- NGRN (neugrin, neurite outgrowth associated)
- ZMIZ1 (zinc finger MIZ-type containing 1)
- LDHD (lactate dehydrogenase D)
- ZNF586 (zinc finger protein 586)
- CCNB2 (cyclin B2)
- CHMP4B (charged multivesicular body protein 4B)
- IARS2 (isoleucyl-tRNA synthetase 2, mitochondrial)
- PKIG (cAMP-dependent protein kinase inhibitor gamma)
- DDX3Y (DEAD-box helicase 3 Y-linked)
- CDC25B (cell division cycle 25B)
- IFT22 (intraflagellar transport 22)
- YME1L1 (YME1 like 1 ATPase)

Gene set: CRCGN014_HEPG2_24H:P05
hydrochlorothiazide 39.6 um perturbation at 24 h in HEPG2 (Carcinogenome)
